# CPC019 PC3 24H-BRD-K86027709-10.0

Organism: Homo sapiens
Source: Enrichr library LINCS L1000 Chem Pert
Set type: genes differentially expressed after treatment with a drug or compound
Resource: https://clue.io/

Up-regulated or higher (20):
- SNHG20 (small nucleolar RNA host gene 20)
- PPP2R5D (protein phosphatase 2 regulatory subunit B'delta)
- TNK2 (tyrosine kinase non receptor 2)
- IDH3A (isocitrate dehydrogenase (NAD(+)) 3 catalytic subunit alpha)
- HNRNPH3 (heterogeneous nuclear ribonucleoprotein H3)
- YME1L1 (YME1 like 1 ATPase)
- CEP85 (centrosomal protein 85)
- OGFOD1 (2-oxoglutarate and iron dependent oxygenase domain containing 1)
- NOS3 (nitric oxide synthase 3)
- TGM2 (transglutaminase 2)
- PSIP1 (PC4 and SRSF1 interacting protein 1)
- CACNA1G (calcium voltage-gated channel subunit alpha1 G)
- SLC27A3 (solute carrier family 27 member 3)
- NAV2 (neuron navigator 2)
- LOX (lysyl oxidase)
- CCDC144A (coiled-coil domain containing 144A)
- CACNA1H (calcium voltage-gated channel subunit alpha1 H)
- CD40 (CD40 molecule)
- KCNJ1 (potassium inwardly rectifying channel subfamily J member 1)
- ATF1 (activating transcription factor 1)

Down-regulated or lower (2):
- TXNDC9 (thioredoxin domain containing 9)
- SINHCAF (SIN3-HDAC complex associated factor)
